Organism: Homo sapiens
Source: Harmonizome dataset Carcinogenome Chemical Perturbation Carcinogenicity Signatures
Set type: small molecule perturbation
Association: gene-small molecule perturbation associations by differential expression of gene following small molecule perturbation
Measurement: gene expression by L1000 assay

Increased expression (25):
- GSTZ1 (glutathione S-transferase zeta 1)
- INPP4B (inositol polyphosphate-4-phosphatase type II B)
- E2F2 (E2F transcription factor 2)
- NOTCH1 (notch receptor 1)
- CXCL2 (C-X-C motif chemokine ligand 2)
- RRS1 (regulator of ribosome synthesis 1)
- LCN2 (lipocalin 2)
- ABHD4 (abhydrolase domain containing 4, N-acyl phospholipase B)
- SATB1 (SATB homeobox 1)
- DNAJB2 (DnaJ heat shock protein family (Hsp40) member B2)
- MAP7 (microtubule associated protein 7)
- SKIC8 (SKI8 subunit of superkiller complex)
- IKZF1 (IKAROS family zinc finger 1)
- CYCS (cytochrome c, somatic)
- NOL3 (nucleolar protein 3)
- GATA2 (GATA binding protein 2)
- DYRK3 (dual specificity tyrosine phosphorylation regulated kinase 3)
- DDX10 (DEAD-box helicase 10)
- BNIP3L (BCL2 interacting protein 3 like)
- CCNF (cyclin F)
- STIMATE (STIM activating enhancer)
- HIRIP3 (HIRA interacting protein 3)
- OSBP2 (oxysterol binding protein 2)
- ARMC1 (armadillo repeat containing 1)
- ZNF589 (zinc finger protein 589)

Decreased expression (41):
MAPK13 OXA1L CASP7 HSD17B11 TXNRD1 LDHD ADI1 TLCD3A GNAS TLR4 SNX11 RHEB ACLY CDC25B ACAA1 RALA SUPV3L1 TXNDC9 CSK ZNF586 MMS19 HLA-DMA GET1 TDRD1 OR1A1
TAS2R4 ACVR2A OR5I1 CEP112 KCNK2 FRAS1 SLC35G2 MAPKAPK2 TAAR2 CHPF2 P3H1 PREX2 WASHC4 FBXL2 PROS1 CPNE2

Gene list: CRCGN014_HEPG2_3H:C14
UnTrt perturbation at 3 h in HEPG2 (Carcinogenome)
